Set: CRCGN014_HEPG2_3H:M15
Species: Homo sapiens
Database: Harmonizome dataset Carcinogenome Chemical Perturbation Carcinogenicity Signatures
Description: vorinostat 5.0 um perturbation at 3 h in HEPG2 (Carcinogenome)
Set type: small molecule perturbation
Association: gene-small molecule perturbation associations by differential expression of gene following small molecule perturbation
Measurement: gene expression by L1000 assay

Increased expression (142):
- CBR3 (carbonyl reductase 3)
- FOXO4 (forkhead box O4)
- RPS6KA1 (ribosomal protein S6 kinase A1)
- PRKCD (protein kinase C delta)
- ALAS1 (5'-aminolevulinate synthase 1)
- CGRRF1 (cell growth regulator with ring finger domain 1)
- HSPA1A (heat shock protein family A (Hsp70) member 1A)
- PLA2G15 (phospholipase A2 group XV)
- GNAI2 (G protein subunit alpha i2)
- CCND3 (cyclin D3)
- PLCB3 (phospholipase C beta 3)
- STXBP1 (syntaxin binding protein 1)
- STX1A (syntaxin 1A)
- CORO1A (coronin 1A)
- CDK7 (cyclin dependent kinase 7)
- BLCAP (BLCAP apoptosis inducing factor)
- TBC1D10C (TBC1 domain family member 10C)
- STIMATE (STIM activating enhancer)
- LSR (lipolysis stimulated lipoprotein receptor)
- ALDOC (aldolase, fructose-bisphosphate C)
- TRAK2 (trafficking kinesin protein 2)
- TBPL1 (TATA-box binding protein like 1)
- AMDHD2 (amidohydrolase domain containing 2)
- PTPN1 (protein tyrosine phosphatase non-receptor type 1)
- BAG3 (BAG cochaperone 3)
- ST3GAL5 (ST3 beta-galactoside alpha-2,3-sialyltransferase 5)
- MCOLN1 (mucolipin TRP cation channel 1)
- RPL39L (ribosomal protein L39 like)
- NUP133 (nucleoporin 133)
- GFOD1 (Gfo/Idh/MocA-like oxidoreductase domain containing 1)
- GLRX (glutaredoxin)
- SKIC8 (SKI8 subunit of superkiller complex)
- SLC2A6 (solute carrier family 2 member 6)
- UBE2L6 (ubiquitin conjugating enzyme E2 L6)
- POLG2 (DNA polymerase gamma 2, accessory subunit)
- SRC (SRC proto-oncogene, non-receptor tyrosine kinase)
- NUDT9 (nudix hydrolase 9)
- ICAM1 (intercellular adhesion molecule 1)
- CDKN2D (cyclin dependent kinase inhibitor 2D)
- CXCL2 (C-X-C motif chemokine ligand 2)
- INPP4B (inositol polyphosphate-4-phosphatase type II B)
- PHKG2 (phosphorylase kinase catalytic subunit gamma 2)
- TIPARP (TCDD inducible poly(ADP-ribose) polymerase)
- PPY (pancreatic polypeptide)
- ATG2A (autophagy related 2A)
- E2F2 (E2F transcription factor 2)
- PPARG (peroxisome proliferator activated receptor gamma)
- BACE2 (beta-secretase 2)
- FKBP14 (FKBP prolyl isomerase 14)
- DDIT4 (DNA damage inducible transcript 4)
- DNAJB1 (DnaJ heat shock protein family (Hsp40) member B1)
- BNIP3L (BCL2 interacting protein 3 like)
- RND1 (Rho family GTPase 1)
- STX5 (syntaxin 5)
- UBE2A (ubiquitin conjugating enzyme E2 A)
- PDSS2 (decaprenyl diphosphate synthase subunit 2)
- ATP11B (ATPase phospholipid transporting 11B (putative))
- SLC25A44 (solute carrier family 25 member 44)
- MYLK (myosin light chain kinase)
- KCNK1 (potassium two pore domain channel subfamily K member 1)
- TIMP2 (TIMP metallopeptidase inhibitor 2)
- MNAT1 (MNAT1 component of CDK activating kinase)
- FZD7 (frizzled class receptor 7)
- TREM1 (triggering receptor expressed on myeloid cells 1)
- PPARD (peroxisome proliferator activated receptor delta)
- MKNK1 (MAPK interacting serine/threonine kinase 1)
- PPP1R13B (protein phosphatase 1 regulatory subunit 13B)
- STUM (stum, mechanosensory transduction mediator homolog)
- TCEA2 (transcription elongation factor A2)
- ITGB2 (integrin subunit beta 2)
- PNKP (polynucleotide kinase 3'-phosphatase)
- SOBP (sine oculis binding protein homolog)
- SETD3 (SET domain containing 3, actin N3(tau)-histidine methyltransferase)
- KIF2C (kinesin family member 2C)
- COPS7B (COP9 signalosome subunit 7B)
- CYTH1 (cytohesin 1)
- DNM1 (dynamin 1)
- EPN2 (epsin 2)
- CDK19 (cyclin dependent kinase 19)
- MEGF8 (multiple EGF like domains 8)
- PRPF38B (pre-mRNA processing factor 38B)
- OSTF1 (osteoclast stimulating factor 1)
- HMOX1 (heme oxygenase 1)
- MSH5 (mutS homolog 5)
- SEC61A2 (SEC61 translocon subunit alpha 2)
- HSPA1B (heat shock protein family A (Hsp70) member 1B)
- MVP (major vault protein)
- PPP1R16B (protein phosphatase 1 regulatory subunit 16B)
- ARFIP2 (ARF interacting protein 2)
- NR1H2 (nuclear receptor subfamily 1 group H member 2)
- DZANK1 (double zinc ribbon and ankyrin repeat domains 1)
- EDEM1 (ER degradation enhancing alpha-mannosidase like protein 1)
- IDH3A (isocitrate dehydrogenase (NAD(+)) 3 catalytic subunit alpha)
- HIBCH (3-hydroxyisobutyryl-CoA hydrolase)
- CTNNAL1 (catenin alpha like 1)
- GTF2A2 (general transcription factor IIA subunit 2)
- PCOLCE2 (procollagen C-endopeptidase enhancer 2)
- NAGA (alpha-N-acetylgalactosaminidase)
- VASH1 (vasohibin 1)
- PDE6D (phosphodiesterase 6D)
- NOSIP (nitric oxide synthase interacting protein)
- CENPB (centromere protein B)
- OPLAH (5-oxoprolinase, ATP-hydrolysing)
- TRPM4 (transient receptor potential cation channel subfamily M member 4)
- CCNF (cyclin F)
- MEF2D (myocyte enhancer factor 2D)
- HCK (HCK proto-oncogene, Src family tyrosine kinase)
- IFT52 (intraflagellar transport 52)
- SNIP1 (Smad nuclear interacting protein 1)
- ICAM5 (intercellular adhesion molecule 5)
- PTPRE (protein tyrosine phosphatase receptor type E)
- ARL3 (ARF like GTPase 3)
- UBTD1 (ubiquitin domain containing 1)
- DUSP6 (dual specificity phosphatase 6)
- GOLGA7 (golgin A7)
- RNF5 (ring finger protein 5)
- ERCC2 (ERCC excision repair 2, TFIIH core complex helicase subunit)
- ACOT8 (acyl-CoA thioesterase 8)
- GPR137B (G protein-coupled receptor 137B)
- STXBP2 (syntaxin binding protein 2)
- AMN (amnion associated transmembrane protein)
- FGD6 (FYVE, RhoGEF and PH domain containing 6)
- MAPKAPK2 (MAPK activated protein kinase 2)
- PHYHIP (phytanoyl-CoA 2-hydroxylase interacting protein)
- CLDN3 (claudin 3)
- FAM168B (family with sequence similarity 168 member B)
- RUBCN (rubicon autophagy regulator)
- PSMD13 (proteasome 26S subunit, non-ATPase 13)
- STEEP1 (STING1 ER exit protein 1)
- COMMD9 (COMM domain containing 9)
- CORO7-PAM16 (CORO7-PAM16 readthrough)
- VPS9D1 (VPS9 domain containing 1)
- FCHO1 (FCH and mu domain containing endocytic adaptor 1)
- FAM131B (family with sequence similarity 131 member B)
- ACOT7 (acyl-CoA thioesterase 7)
- ID2 (inhibitor of DNA binding 2)
- CRNN (cornulin)
- SLC9A8 (solute carrier family 9 member A8)
- TPPP (tubulin polymerization promoting protein)
- CAB39 (calcium binding protein 39)
- MMP23B (matrix metallopeptidase 23B)
- CYP46A1 (cytochrome P450 family 46 subfamily A member 1)

Decreased expression (134):
- KEAP1 (kelch like ECH associated protein 1)
- CD320 (CD320 molecule)
- ISOC1 (isochorismatase domain containing 1)
- MYC (MYC proto-oncogene, bHLH transcription factor)
- SPAG4 (sperm associated antigen 4)
- TCERG1 (transcription elongation regulator 1)
- RPP38 (ribonuclease P/MRP subunit p38)
- GRWD1 (glutamate rich WD repeat containing 1)
- SUV39H1 (SUV39H1 histone lysine methyltransferase)
- SCAND1 (SCAN domain containing 1)
- DNAJA3 (DnaJ heat shock protein family (Hsp40) member A3)
- ARID5B (AT-rich interaction domain 5B)
- LSM6 (LSM6 homolog, U6 small nuclear RNA and mRNA degradation associated)
- ABL1 (ABL proto-oncogene 1, non-receptor tyrosine kinase)
- TRIB3 (tribbles pseudokinase 3)
- TIMM9 (translocase of inner mitochondrial membrane 9)
- DNTTIP2 (deoxynucleotidyltransferase terminal interacting protein 2)
- MAPK13 (mitogen-activated protein kinase 13)
- SLC25A13 (solute carrier family 25 member 13)
- IARS2 (isoleucyl-tRNA synthetase 2, mitochondrial)
- FOSL1 (FOS like 1, AP-1 transcription factor subunit)
- TRIM13 (tripartite motif containing 13)
- DNM1L (dynamin 1L)
- HSD17B11 (hydroxysteroid 17-beta dehydrogenase 11)
- PCNA (proliferating cell nuclear antigen)
- CTCF (CCCTC-binding factor)
- GTPBP8 (GTP binding protein 8)
- BIRC2 (baculoviral IAP repeat containing 2)
- AP1M2 (adaptor related protein complex 1 subunit mu 2)
- MRPS7 (mitochondrial ribosomal protein S7)
- TLCD3A (TLC domain containing 3A)
- MRPL58 (mitochondrial ribosomal protein L58)
- MAPK1IP1L (mitogen-activated protein kinase 1 interacting protein 1 like)
- COA4 (cytochrome c oxidase assembly factor 4 homolog)
- CCNB1 (cyclin B1)
- CLASRP (CLK4 associating serine/arginine rich protein)
- MRPS2 (mitochondrial ribosomal protein S2)
- CASP7 (caspase 7)
- NFKBIA (NFKB inhibitor alpha)
- OXA1L (OXA1L mitochondrial inner membrane insertase)
- NUP85 (nucleoporin 85)
- TCEAL4 (transcription elongation factor A like 4)
- MRTO4 (MRT4 homolog, ribosome maturation factor)
- CDKN1B (cyclin dependent kinase inhibitor 1B)
- MAK16 (MAK16 homolog)
- ADNP (activity dependent neuroprotector homeobox)
- NOL11 (nucleolar protein 11)
- EXOSC8 (exosome component 8)
- BYSL (bystin like)
- ABCF1 (ATP binding cassette subfamily F member 1)
- SRMS (src-related kinase lacking C-terminal regulatory tyrosine and N-terminal myristylation sites)
- VAT1 (vesicle amine transport 1)
- NUP62 (nucleoporin 62)
- RAB11FIP2 (RAB11 family interacting protein 2)
- ST6GALNAC2 (ST6 N-acetylgalactosaminide alpha-2,6-sialyltransferase 2)
- UFM1 (ubiquitin fold modifier 1)
- NUDT15 (nudix hydrolase 15)
- MED17 (mediator complex subunit 17)
- WASHC4 (WASH complex subunit 4)
- AXIN1 (axin 1)
- NAT9 (N-acetyltransferase 9)
- PPP1R8 (protein phosphatase 1 regulatory subunit 8)
- CUL1 (cullin 1)
- PRPF4 (pre-mRNA splicing tri-snRNP complex factor PRPF4)
- KCNE2 (potassium voltage-gated channel subfamily E regulatory subunit 2)
- FBL (fibrillarin rRNA 2'-O-methyltransferase)
- CCDC86 (coiled-coil domain containing 86)
- PAGR1 (PAXIP1 associated glutamate rich protein 1)
- YAP1 (Yes1 associated transcriptional regulator)
- THAP7 (THAP domain containing 7)
- TIMCC (TIM double twin CX3C motif chaperone)
- MRPL34 (mitochondrial ribosomal protein L34)
- CLDN1 (claudin 1)
- ECD (ecdysoneless cell cycle regulator)
- NRIP1 (nuclear receptor interacting protein 1)
- PARP2 (poly(ADP-ribose) polymerase 2)
- DHRS7 (dehydrogenase/reductase 7)
- KLF3 (KLF transcription factor 3)
- DDX23 (DEAD-box helicase 23)
- PPP2R3C (protein phosphatase 2 regulatory subunit B''gamma)
- BMP4 (bone morphogenetic protein 4)
- DHX32 (DEAH-box helicase 32 (putative))
- PUM1 (pumilio RNA binding family member 1)
- DDX39A (DExD-box helicase 39A)
- C2CD5 (C2 calcium dependent domain containing 5)
- VRK2 (VRK serine/threonine kinase 2)
- PPRC1 (PPARG related coactivator 1)
- PUF60 (poly(U) binding splicing factor 60)
- AZGP1 (alpha-2-glycoprotein 1, zinc-binding)
- RFC3 (replication factor C subunit 3)
- TMEM106B (transmembrane protein 106B)
- CENPX (centromere protein X)
- YARS2 (tyrosyl-tRNA synthetase 2)
- SLC35F2 (solute carrier family 35 member F2)
- MSH6 (mutS homolog 6)
- NFE2L2 (NFE2 like bZIP transcription factor 2)
- NIPAL2 (NIPA like domain containing 2)
- GSAP (gamma-secretase activating protein)
- SMYD5 (SMYD family member 5)
- TRMT11 (tRNA methyltransferase 11)
- DHX30 (DExH-box helicase 30)
- RCC1L (RCC1 like)
- SPAG7 (sperm associated antigen 7)
- NXT1 (nuclear transport factor 2 like export factor 1)
- STK25 (serine/threonine kinase 25)
- SUMO4 (small ubiquitin like modifier 4)
- QTRT1 (queuine tRNA-ribosyltransferase catalytic subunit 1)
- STEAP3 (STEAP3 metalloreductase)
- EMG1 (EMG1 N1-specific pseudouridine methyltransferase)
- IARS1 (isoleucyl-tRNA synthetase 1)
- YTHDF2 (YTH N6-methyladenosine RNA binding protein F2)
- CPSF4 (cleavage and polyadenylation specific factor 4)
- PACSIN3 (protein kinase C and casein kinase substrate in neurons 3)
- ARHGEF5 (Rho guanine nucleotide exchange factor 5)
- AUP1 (AUP1 lipid droplet regulating VLDL assembly factor)
- EIF3B (eukaryotic translation initiation factor 3 subunit B)
- IGHMBP2 (immunoglobulin mu DNA binding protein 2)
- MAP3K4 (mitogen-activated protein kinase kinase kinase 4)
- PTPN12 (protein tyrosine phosphatase non-receptor type 12)
- USP22 (ubiquitin specific peptidase 22)
- COMMD10 (COMM domain containing 10)
- NEK3 (NIMA related kinase 3)
- IFRD2 (interferon related developmental regulator 2)
- ALG5 (ALG5 dolichyl-phosphate beta-glucosyltransferase)
- PES1 (pescadillo ribosomal biogenesis factor 1)
- CASC3 (CASC3 exon junction complex subunit)
- CCNA2 (cyclin A2)
- CDK6 (cyclin dependent kinase 6)
- CARS2 (cysteinyl-tRNA synthetase 2, mitochondrial)
- PHIP (PHIP subunit of CUL4-Ring ligase complex)
- CPED1 (cadherin like and PC-esterase domain containing 1)
- RBM6 (RNA binding motif protein 6)
- DCLRE1A (DNA cross-link repair 1A)
- UMPS (uridine monophosphate synthetase)
